Organism: Homo sapiens
Source: Enrichr library LINCS L1000 Chem Pert
Set type: genes differentially expressed after treatment with a drug or compound
Resource: https://clue.io/

Up-regulated or higher (83):
CTNNAL1, ARSD, KAZALD1, CHRNA5, IGSF3, HUNK, AOX1, IGHMBP2, ASF1A, TBC1D1, PTMA, TEX10, GNA15, RREB1, GGCX, ADRB3, EBLN2, SOX11, RENBP, TAPBPL, TAF4, DPF2, SFRP1, EVI5, NR2F6,
HUS1, ABCB6, CEND1, IL16, YRDC, MTERF3, HEXB, PARD3, ITIH4, COPS7B, GYS1, IL27RA, CAPG, TIMP3, HSPB3, GRB7, KLHL26, KBTBD2, YME1L1, NPEPL1, NR0B1, RPA1, KCND3, ITGB1BP1, INO80B,
RELB, KCNK5, KRIT1, NR0B2, IGHM, OSBPL7, GTPBP8, IREB2, KCNJ12, KDM2A, PSMD10, XK, ENDOU, IMPG1, IRF1, H2BC8, USP15, PKLR, DYNLT3, AASS, FBXO7, NR4A2, ATXN10, CHMP3, C2orf72,
ATP2B1, NRXN2, XPNPEP2, CAST, PTPN21, ARFGAP1, REEP4, CLIP1

Down-regulated or lower (79):
ABHD2 ACSBG1 ACSL1 ADCY2 ADCY3 AHNAK AKR1C2 ALDH6A1 AMBN AP3D1 APBA1 APC2 APOBR APOOL ASIC2 ATXN7L1 BAHD1 BBS4 BLNK BLOC1S1 BTD BUB1 C6orf62 CALD1 CD1C
CD55 CD8A CDH4 CFB CHEK1 CHRM2 CILP CLPP COX5A CPNE6 CSNK2A1 CYP3A43 CYP51A1 DAPK3 DHRS2 DLGAP1 DNMT3L EPCAM EPOR ETHE1 FDPS GATA4 GM2A GPATCH8 GPER1
H2AC11 HABP4 HADHA HESX1 HHLA1 HIRA HLA-DOB HTR3A IPO13 ITGA2 KDM3A LINC00588 PLEKHJ1 POLR2K PPP2R3C PRL RPN1 RPP38 RRN3 SBSPON SLC25A16 SLC35F6 STIMATE TFDP1 TIMELESS
ZNF862 ZWILCH ZWINT ZXDB

Set: CPC005 HA1E 6H-torasemide-10.0
